Set: Selinexor _SK-MEL-2
Species: Homo sapiens
Database: Harmonizome dataset Tahoe Therapeutics Tahoe 100M Perturbation Atlas
Description: Selinexor perturbation in SK-MEL-2 cell line (Tahoe Therapeutics)
Set type: drug perturbation
Association: gene-drug perturbation associations by differential expression of gene following drug perturbation
Measurement: gene expression by RNA-seq

Increased expression (100):
FN1, PCLO, NRG3, DST, IMMP2L, FMN1, FRMD4A, ZBTB20, LSAMP, FHIT, MACROD2, STAT1, FRMD5, ENO1, FRMPD4, IGF1R, WWTR1, ARID1B, PDZRN3, TBC1D5, SPRED1, LDHA, RUNX1, INPP4B, DPP6,
TCF12, IGF2BP2, SPTBN1, SUMF1, SFTPA2, NRP2, EIF2AK2, JARID2, SIPA1L1, LIMS1, HDAC9, CCND1, TBL1XR1, XRCC6, CA8, IFIT3, LRMDA, IFI16, CDK6, GNAQ, MAML2, KPNB1, BPTF, AHNAK, LPP,
JAK1, PARP14, USP22, ROBO1, MXI1, INPP5F, ANXA2, XPO1, TASOR, DYNC1H1, NLGN1, AP1S3, UTRN, COA1, AKAP12, MKI67, DCBLD2, DMXL1, MBTD1, PLSCR1, IFIH1, LAMP2, DTX3L, ROBO2, OGA,
PTPRG, BICD1, PMEPA1, MTAP, CTSB, ZKSCAN1, CLTC, CYTH3, EIF4G2, IFI6, RAD51B, CHSY3, GNB1, FRMD6, VMP1, PGK1, STK32A, LNPEP, CAPRIN1, LDLRAD3, ZBTB38, PRKD1, ST3GAL6, BCAS3, KIRREL1

Decreased expression (100):
- GBE1 (1,4-alpha-glucan branching enzyme 1)
- HSPA5 (heat shock protein family A (Hsp70) member 5)
- GAPDH (glyceraldehyde-3-phosphate dehydrogenase)
- HSP90AB1 (heat shock protein 90 alpha family class B member 1)
- HSP90B1 (heat shock protein 90 beta family member 1)
- RPS6 (ribosomal protein S6)
- RPL23 (ribosomal protein L23)
- POTEF (POTE ankyrin domain family member F)
- UBC (ubiquitin C)
- CXCL8 (C-X-C motif chemokine ligand 8)
- HSP90AA1 (heat shock protein 90 alpha family class A member 1)
- TMSB10 (thymosin beta 10)
- RBPJ (recombination signal binding protein for immunoglobulin kappa J region)
- MT2A (metallothionein 2A)
- GOLGA4 (golgin A4)
- FTL (ferritin light chain)
- GARS1 (glycyl-tRNA synthetase 1)
- TAX1BP1 (Tax1 binding protein 1)
- ZCCHC7 (zinc finger CCHC-type containing 7)
- RPLP1 (ribosomal protein lateral stalk subunit P1)
- KTN1 (kinectin 1)
- ZFAND3 (zinc finger AN1-type containing 3)
- SMG1 (SMG1 nonsense mediated mRNA decay associated PI3K related kinase)
- RPS27A (ribosomal protein S27a)
- PCBP2 (poly(rC) binding protein 2)
- EEF2 (eukaryotic translation elongation factor 2)
- ASPH (aspartate beta-hydroxylase)
- FYN (FYN proto-oncogene, Src family tyrosine kinase)
- RPS12 (ribosomal protein S12)
- RPL9 (ribosomal protein L9)
- RCOR1 (REST corepressor 1)
- CABIN1 (calcineurin binding protein 1)
- TFG (trafficking from ER to golgi regulator)
- ANKRD12 (ankyrin repeat domain 12)
- PLOD2 (procollagen-lysine,2-oxoglutarate 5-dioxygenase 2)
- RPS3 (ribosomal protein S3)
- KMT2C (lysine methyltransferase 2C)
- NDRG1 (N-myc downstream regulated 1)
- RPL37A (ribosomal protein L37a)
- RPL11 (ribosomal protein L11)
- MYO9B (myosin IXB)
- CTBP2 (C-terminal binding protein 2)
- ITPR1 (inositol 1,4,5-trisphosphate receptor type 1)
- SLC39A11 (solute carrier family 39 member 11)
- SPAG9 (sperm associated antigen 9)
- SBF2 (SET binding factor 2)
- SREBF2 (sterol regulatory element binding transcription factor 2)
- TPD52 (tumor protein D52)
- PABPC1 (poly(A) binding protein cytoplasmic 1)
- RPS8 (ribosomal protein S8)
- ARHGAP26 (Rho GTPase activating protein 26)
- GPATCH2L (G-patch domain containing 2 like)
- MFSD12 (major facilitator superfamily domain containing 12)
- IARS1 (isoleucyl-tRNA synthetase 1)
- RPL35A (ribosomal protein L35a)
- DSCAM (DS cell adhesion molecule)
- MAP1LC3B (microtubule associated protein 1 light chain 3 beta)
- PHLDA1 (pleckstrin homology like domain family A member 1)
- DLG1 (discs large MAGUK scaffold protein 1)
- NPM1 (nucleophosmin 1)
- FLNB (filamin B)
- CLIC4 (CLIC family member 4)
- LRRFIP1 (LRR binding FLII interacting protein 1)
- MSI2 (musashi RNA binding protein 2)
- ACTN4 (actinin alpha 4)
- RPS19 (ribosomal protein S19)
- ASCC3 (activating signal cointegrator 1 complex subunit 3)
- SPARC (secreted protein acidic and cysteine rich)
- BIRC6 (baculoviral IAP repeat containing 6)
- RPL12 (ribosomal protein L12)
- HM13 (histocompatibility minor 13)
- BTAF1 (B-TFIID TATA-box binding protein associated factor 1)
- ATF4 (activating transcription factor 4)
- SEPTIN9 (septin 9)
- PNPLA8 (patatin like domain 8, phospholipase A2)
- PDIA3 (protein disulfide isomerase family A member 3)
- NOTCH2 (notch receptor 2)
- COPA (coat protein complex I subunit alpha)
- EIF1 (eukaryotic translation initiation factor 1)
- S100A9 (S100 calcium binding protein A9)
- ERRFI1 (ERBB receptor feedback inhibitor 1)
- AP3B1 (adaptor related protein complex 3 subunit beta 1)
- GPRC5A (G protein-coupled receptor class C group 5 member A)
- RPL5 (ribosomal protein L5)
- RPL19 (ribosomal protein L19)
- MMAB (metabolism of cobalamin associated B)
- RPL31 (ribosomal protein L31)
- RANGAP1 (Ran GTPase activating protein 1)
- RPS21 (ribosomal protein S21)
- MDGA2 (MAM domain containing glycosylphosphatidylinositol anchor 2)
- RBM25 (RNA binding motif protein 25)
- CD44 (CD44 molecule (IN blood group))
- RPL36 (ribosomal protein L36)
- TBC1D22A (TBC1 domain family member 22A)
- RPS23 (ribosomal protein S23)
- TJP1 (tight junction protein 1)
- MTHFD1L (methylenetetrahydrofolate dehydrogenase (NADP+ dependent) 1 like)
- FNDC3B (fibronectin type III domain containing 3B)
- TANC2 (tetratricopeptide repeat, ankyrin repeat and coiled-coil containing 2)
- RPS13 (ribosomal protein S13)
